HI-TOPK-032_SW 1271
Homo sapiens, Harmonizome dataset Tahoe Therapeutics Tahoe 100M Perturbation Atlas

HI-TOPK-032 perturbation in SW 1271 cell line (Tahoe Therapeutics)

Set type: drug perturbation
Association: gene-drug perturbation associations by differential expression of gene following drug perturbation
Measurement: gene expression by RNA-seq

Increased expression (100):
GAPDH, HSP90B1, HSP90AA1, MACF1, FMNL2, ENO1, ANGPTL4, RPS12, PRKCA, ITGA2, SVIL, SRRM2, FUS, CALR, ASPH, CD44, AREG, SMAD3, TXNIP, KCNMA1, NT5E, NR3C1, SET, AHNAK2, PDIA4,
EIF5, FLNA, FN1, KLF3, GPC5, PRKAR1A, PLEC, CCND1, MAP4K4, HSPA8, CDCP1, TPT1, AHNAK, ITPRID2, KTN1, PDE4D, RPS3, PMEPA1, PRR16, ZSWIM6, RASAL2, SYNE2, NAP1L1, CDK6, ROCK2,
PSD3, HPCAL1, HSP90AB1, TPI1, HMGA2, RPLP2, FNDC3A, ASAP2, TRIO, PLOD2, INTS6, CEMIP2, ABTB2, S100A10, TIMP1, RPL38, SLMAP, ZFHX3, PDIA3, DCBLD2, NOP56, CD9, LOC102724023, SFPQ, E2F7,
GNAQ, EIF4G3, CDC42BPA, ARHGAP32, CTNNB1, FBXL7, TNFAIP1, DDX18, NPM1, CALM1, AKAP12, SPTAN1, EZR, CENPB, LRP11, IGF2BP2, SLC38A2, CHD9, BRD2, MYO9A, CAVIN1, FHIT, ITGA6, BICD1, ARHGAP35

Decreased expression (100):
TAF1D, SMYD3, PHLDB2, RBM39, OSMR, LDHA, TAS2R14, NF1, MAPKAP1, ANKRD28, GNAS, AP3B1, BIRC6, ERO1A, NUP58, PABPC1, WAC, ELL2, SETD5, MAP3K20, FTH1, SEMA4B, KIAA1328, DSCAM, SEC24A,
SGO2, THSD4, TPX2, PTMA, ECT2, ATM, DLG1, IGF2BP3, ANKHD1, DNER, MCTP1, DIAPH3, RAB33B, PITPNC1, HSPA5, BRAF, LCORL, DEK, IMMP2L, ZBTB10, CD2AP, LRCH3, POLR2A, COPB1, ASXL1,
BASP1, ZNF638, ZCCHC7, RAB7A, RAD21, NCOR1, VDAC1, RPLP1, PICALM, SMC4, DDX17, GOLGA4, PCNX1, RCOR1, NAV2, BIRC3, BZW1, DOCK4, PBX3, TPM4, METTL15, NAMPT, NKTR, EHMT1, PPP2CA,
SAMD4A, RPL35A, NCOA6, NCEH1, UBE2E2, SRGAP1, IARS1, PDE8A, KIF4A, CUL5, PDSS2, HNRNPC, ATP13A3, SDC4, SIPA1L3, WDR45B, FNDC3B, RBM33, ZFAND6, HDLBP, LMAN1, ERRFI1, FNIP1, RAB1A, PHC3
